# CPC015 MCF7 6H-mycophenolate mofetil-10.0

Organism: Homo sapiens
Source: Enrichr library LINCS L1000 Chem Pert
Set type: genes differentially expressed after treatment with a drug or compound
Resource: https://clue.io/

Up-regulated or higher (8):
APOC4 ASGR2 BFSP2 CACNA1D CDC40 EPHB2 HSPH1 TSPAN3

Down-regulated or lower (19):
- COPS7B (COP9 signalosome subunit 7B)
- AHCYL2 (adenosylhomocysteinase like 2)
- ADRB3 (adrenoceptor beta 3)
- LINC01565 (long independently transcribed non-coding RNA 1565)
- LHX1 (LIM homeobox 1)
- IFRD1 (interferon related developmental regulator 1)
- URI1 (URI1 prefoldin like chaperone)
- ITCH (itchy E3 ubiquitin protein ligase)
- EYA2 (EYA transcriptional coactivator and phosphatase 2)
- IFNA14 (interferon alpha 14)
- ADAMTS7 (ADAM metallopeptidase with thrombospondin type 1 motif 7)
- SMNDC1 (survival motor neuron domain containing 1)
- CD163 (CD163 molecule)
- MNAT1 (MNAT1 component of CDK activating kinase)
- NPM1 (nucleophosmin 1)
- PDE4DIP (phosphodiesterase 4D interacting protein)
- ABCD3 (ATP binding cassette subfamily D member 3)
- LPCAT4 (lysophosphatidylcholine acyltransferase 4)
- COPS8 (COP9 signalosome subunit 8)
